Silenced gene: SMIM19
Species: Homo sapiens
Database: CM4AI KOLF21J CRISPRi Gene Perturbation Atlas, Harmonizome

Up-regulated genes (289):
TGM2, SH2D1B, RABGGTA, LRRC72, CARNS1, SLC25A41, IL9R, GNAT3, WDR93, MBD3L3, SLC2A5, NIPAL4, AQP3, PPEF2, PTCRA, MR1, SPMIP10, TZMP1, CNNM1, ACSM1, EGF, SIX1, SMIM31, HARS2, OCA2,
NACA2, C7orf33, SPATA45, SLC25A34, FSHR, CHRND, KBTBD3, PRDM7, ITGA8, IL11, ADAMTS9, OR5A1, CXorf58, APOC4, SH2D5, C2CD4D, TEX19, ATP12A, SMPD1, TPTE, ZNF841, ADGB, LAMP5, LPO, ALDH8A1,
CSGALNACT1, SPATA13, GYPE, GALNTL5, NEUROD1, BFSP1, AKR7L, RIOX2, B3GNT3, OVCH1, SPP1, ST3GAL4, ERVW-1, RCAN1, DNAH14, SLC36A2, POM121L2, CC2D2B, MYMK, VAV1, SGCB, TAPT1, KCNK2, HIGD1C, LTB4R,
CIMIP5, BECN1, SEMA4F, FANCE, SLC52A1, USH1G, TMIE, PNMA5, ALDH18A1, MTHFD2L, SMIM41, RGPD1, PCID2, C11orf87, WFDC1, GFI1, OXNAD1, CCL25, TNFRSF25, SLC5A2, SPOCK1, ZBBX, GPR179, MPP4, FOXP3,
HCRTR2, SMLR1, UBXN7, MSX2, UTRN, RAB11FIP5, COLEC10, ST6GALNAC3, TMEM204, OR56A4, ARHGAP15, LARS2, HSD17B13, FLACC1, CIC, OR52A5, TMEM45A, CBLN3, TAS2R13, TMEM9, PAG1, CCDC122, UQCC1, BAG3, CLEC4C,
ADM5, SPA17, TEX38, EPO, CHP2, BCL10, NAA15, TBC1D21, ADCK1, INTS5, RUMY1, C5orf58, PON1, PIGZ, SHISAL2A, CPLX2, GINS2, NR1I3, ERLN, IL1B, CDK17, DAZAP1, SLC2A7, CFAP141, ITGA2B,
MISP3, HHIP, ERN2, NRSN1, TEKT5, A3GALT2, FBP1, PLB1, FCGR2A, LILRB5, WEE2, FAM174B, SERPINE3, CEACAM19, ABCB5, SRPX2, PRMT6, TRAPPC2L, SLC6A11, NCMAP, NOBOX, DNAH6, NPAS4, VWC2L, CREB3L3,
SHC4, HES3, ATXN7L1, ATOH8, IRAK2, DNAH10, TMEM132D, CELA1, GAPDHS, HLX, IL5RA, FUT3, PPRC1, MRPL33, PI16, BFSP2, ROPN1, CLTRN, ENPP3, KCNK15, SMIM45, ARHGDIB, SLC22A6, MOS, CACNG2,
CRYAB, IQCK, IMPACT, CSTL1, SELL, CUL5, SMYD1, PHOX2A, P2RY2, CST1, CCDC175, FAM222A, RBMX, ITGB7, TSPEAR, TBATA, MYBPC3, PLAC8L1, CYS1, PROZ, IGFL3, STAB2, SDS, HRH4, XKR3,
TDRKH, ACCSL, SPMAP2L, DRICH1, GUCY1A1, BMP8B, OR5V1, LMX1A, CIROZ, CHST1, B4GALNT2, GPR20, PSMA8, LY86, ELMOD3, SLC16A13, PSKH2, WFDC9, CHRFAM7A, KDM5A, STRN4, MIA, SLC6A3, RGCC, FKBP6,
TRPV6, GLT6D1, NOTO, NWD1, DRD3, UNC45B, NASP, PTH, CNTF, SLC19A1, MS4A12, USP51, ATRIP, GDF15, PIGC, SYT15B, HIVEP1, GNPDA2, MAB21L1, TMPRSS6, OCM, ATP13A5, NPC1, PLEKHG7, ASB4,
PTGIR, SH2D2A, PCDHGB4, NHSL3, SRP72, TMEM59L, SLC2A9, PCDH20, VSIG10L2, SP100, ANGPTL3, TENT5D, IFI6, ZNF404
